# CPC010 VCAP 6H-trichostatin a-10.0

Organism: Homo sapiens
Source: Enrichr library LINCS L1000 Chem Pert
Set type: genes differentially expressed after treatment with a drug or compound
Resource: https://clue.io/

Up-regulated or higher (119):
CALCRL TCP10L3 LAP3 DAG1 JMJD7 C1orf35 GOLGA2 APLNR AHCYL2 ZNF586 NOTCH1 ITPR1 C11orf71 ARHGAP19 ABCA6 APIP KIR3DL1 TLL2 AHCY AURKA ZNHIT6 ZSCAN12 CD8B HSPA1L DYNC1LI1
ZRSR2 ADH5 BSPRY NFIB ARHGAP22 P4HTM LDAH H2BC8 STUM NPAS2 ZNHIT3 PRY TJP1 RASA1 ALAS1 CCR9 RAI14 PLPBP ZNF787 MELK NPM1 ARSD ENSA C1QB CCDC144A
COPS7B ATXN2L ZNF79 MIA2 CEP68 IMPG1 APLP1 FAH ZNF93 IGHM ANKRA2 CORO1A PLS1 FERMT2 CAPN10 ATP6V0E1 CEP170 EPS8L1 CCR1 ARHGAP33 DVL1 NPTN APOF CCDC59 LAMA3
AP1S1 PRCP CAPN9 CHRDL1 TMEM106C CA5BP1 APOE CAMK4 DHRS12 ARL4C ARHGAP28 TBC1D1 CDKN2A PPIL2 ISOC1 TMEM97 ALDH7A1 MAP3K4 ANK1 ASIC2 CLU AKAP9 GHR ABCA5 BEST2
BZW1 ETF1 YIPF1 CHMP6 GADD45A DTX2 PTPRC ZPBP TEX41 FOXC2 POU3F2 COCH AVEN CA12 SPAG7 C1QA CCNB1 UCP3 DSG2

Down-regulated or lower (71):
- CHD3 (chromodomain helicase DNA binding protein 3)
- BGN (biglycan)
- GAPDH (glyceraldehyde-3-phosphate dehydrogenase)
- HRC (histidine rich calcium binding protein)
- CYP1A1 (cytochrome P450 family 1 subfamily A member 1)
- DIAPH1 (diaphanous related formin 1)
- ATP6V0C (ATPase H+ transporting V0 subunit c)
- TNF (tumor necrosis factor)
- NUP133 (nucleoporin 133)
- CDHR5 (cadherin related family member 5)
- STAT5B (signal transducer and activator of transcription 5B)
- APC2 (APC regulator of Wnt signaling pathway 2)
- CHML (CHM like Rab escort protein)
- PTPRJ (protein tyrosine phosphatase receptor type J)
- INF2 (inverted formin 2)
- DMAC2L (distal membrane arm assembly component 2 like)
- ATP2C1 (ATPase secretory pathway Ca2+ transporting 1)
- BLK (BLK proto-oncogene, Src family tyrosine kinase)
- DSP (desmoplakin)
- PDE4DIP (phosphodiesterase 4D interacting protein)
- CYP2A7P1 (cytochrome P450 family 2 subfamily A member 7 pseudogene 1)
- GPR161 (G protein-coupled receptor 161)
- LYRM1 (LYR motif containing 1)
- SHB (SH2 domain containing adaptor protein B)
- BUB1 (BUB1 mitotic checkpoint serine/threonine kinase)
- ATP6V1D (ATPase H+ transporting V1 subunit D)
- C2CD2 (C2 calcium dependent domain containing 2)
- CISD1 (CDGSH iron sulfur domain 1)
- METRN (meteorin, glial cell differentiation regulator)
- OXCT1 (3-oxoacid CoA-transferase 1)
- ARHGAP25 (Rho GTPase activating protein 25)
- DFFA (DNA fragmentation factor subunit alpha)
- CCNC (cyclin C)
- CROCC (ciliary rootlet coiled-coil, rootletin)
- CSPG5 (chondroitin sulfate proteoglycan 5)
- DKK3 (dickkopf Wnt signaling pathway inhibitor 3)
- DBP (D-box binding PAR bZIP transcription factor)
- ARID5B (AT-rich interaction domain 5B)
- AP3D1 (adaptor related protein complex 3 subunit delta 1)
- CUL9 (cullin 9)
- ING1 (inhibitor of growth family member 1)
- SCAND1 (SCAN domain containing 1)
- RECK (reversion inducing cysteine rich protein with kazal motifs)
- ELK4 (ETS transcription factor ELK4)
- ARAP2 (ArfGAP with RhoGAP domain, ankyrin repeat and PH domain 2)
- AKT1 (AKT serine/threonine kinase 1)
- DEGS1 (delta 4-desaturase, sphingolipid 1)
- DAXX (death domain associated protein)
- ASPN (asporin)
- CTNND1 (catenin delta 1)
- CLCA1 (chloride channel accessory 1)
- B3GALT1 (beta-1,3-galactosyltransferase 1)
- SMNDC1 (survival motor neuron domain containing 1)
- MYL9 (myosin light chain 9)
- DNAJC4 (DnaJ heat shock protein family (Hsp40) member C4)
- ACTR5 (actin related protein 5)
- EIF5A (eukaryotic translation initiation factor 5A)
- MAPKAPK2 (MAPK activated protein kinase 2)
- JMJD6 (jumonji domain containing 6, arginine demethylase and lysine hydroxylase)
- PMM2 (phosphomannomutase 2)
- HILPDA (hypoxia inducible lipid droplet associated)
- EID1 (EP300 interacting inhibitor of differentiation 1)
- AGK (acylglycerol kinase)
- GAA (alpha glucosidase)
- CDKN2D (cyclin dependent kinase inhibitor 2D)
- HRH3 (histamine receptor H3)
- CADM4 (cell adhesion molecule 4)
- PHC1 (polyhomeotic homolog 1)
- FBXO11 (F-box protein 11)
- CYFIP2 (cytoplasmic FMR1 interacting protein 2)
- RFX5 (regulatory factor X5)
